# GSE116810 5 V 4 SELINEXOR HUMAN

Organism: Homo sapiens
Source: Enrichr library RummaGEO DrugPerturbations 2025
Set type: genes differentially expressed after treatment with a drug or compound
Resource: https://rummageo.com/

Up-regulated or higher (1807):
AAAS, AAMDC, AATF, ABCC4, ABCD1, ABHD15, ABHD17C, ABHD2, ABHD3, ABHD4, ABI2, ABRACL, ACAA2, ACADM, ACD, ACER3, ACOT2, ACOT7, ACSL5, ACTL8, ACTN4, ACVR1B, ADAM28, ADARB1, ADCY9,
ADD3, ADGRE5, ADI1, ADM, ADM2, ADORA2A, ADPGK, ADPRH, AFF1, AGK, AGL, AGO2, AGPAT1, AGPAT2, AGPAT3, AHDC1, AHNAK, AIFM2, AK4, AKAP13, AKAP7, AKAP9, AKR1A1, AKR7A2, ALAD,
ALDH3B1, ALDH5A1, ALDOC, ALG1, ALG10B, ALG12, ALG5, ALG6, ALG8, ALKBH3, ALOX5AP, AMFR, AMMECR1, ANAPC15, ANG, ANKIB1, ANKRD13A, ANKRD29, ANKRD33B, ANXA11, ANXA2, ANXA6, ANXA7, AP1S3, AP2B1,
AP2M1, AP2S1, AP3B1, AP3S1, APAF1, APOBEC3C, APOBEC3F, APOBEC3G, APOBEC3H, APOL1, APOL2, APOL3, ARAP1, ARAP2, ARF5, ARFGAP3, ARFGEF1, ARHGAP18, ARHGAP24, ARHGAP5, ARHGDIB, ARHGEF11, ARHGEF17, ARHGEF6, ARIH1,
ARL4C, ARL6, ARL6IP6, ARMC1, ARMCX3, ARMCX5, ARPC3, ARRDC2, ARRDC3, ARRDC4, ARTN, ASAP1, ASB7, ASCC2, ASNS, ATF4, ATF5, ATF7, ATG4C, ATG9A, ATOX1, ATP10D, ATP11B, ATP13A3, ATP1A4,
ATP1B3, ATP23, ATP2A2, ATP2B4, ATP2C1, ATP5MC1, ATP5MC2, ATP5ME, ATP5PF, ATP6AP1, ATP6V0A1, ATP6V0B, ATP6V0C, ATP6V0E1, ATP6V1C1, ATP6V1H, AZIN1, B2M, BAG3, BAHCC1, BBX, BCAP29, BCAP31, BCAT1, BCL10,
BCL2, BCL2L1, BCL2L11, BCL2L12, BCL6, BCL7C, BCL9, BDKRB2, BECN1, BET1, BHLHA15, BICD1, BIK, BIN1, BIRC3, BKGD, BLOC1S1, BLVRA, BLVRB, BMP2K, BMPR1A, BMPR2, BNIP2, BPNT1, BPNT2,
BRCC3, BRD1, BRF1, BRIP1, BRPF3, BSDC1, BSPRY, BST2, BTBD2, BTBD6, BTG1, BTK, BTN2A2, BTN3A1, BTN3A2, BTN3A3, C12orf57, C14orf132, C17orf58, C19orf38, C1D, C2CD3, C2CD5, C5orf34, C8orf88,
CA2, CABLES1, CACHD1, CALCOCO1, CALCOCO2, CALR, CALU, CAMK2D, CAMK4, CAND1, CANX, CAP1, CAPNS1, CAPZA2, CARD10, CARD8, CARNS1, CASP7, CBFA2T2, CBLN3, CBX4, CBX5, CBX6, CBX7, CCDC117,
CCDC141, CCDC163, CCDC191, CCDC28A, CCDC47, CCDC50, CCDC85C, CCDC91, CCNA1, CCND1, CCNDBP1, CCNE2, CCNG1, CCNG2, CCNQ, CCPG1, CCR7, CCSER2, CCT2, CD151, CD22, CD38, CD48, CD5, CD52,
CD53, CD55, CD59, CD63, CD69, CD70, CD72, CD81, CD82, CD83, CD9, CD99, CDC42EP4, CDC42SE2, CDC50A, CDC6, CDIP1, CDIPT, CDK14, CDK2, CDK6, CDKN2C, CDPF1, CEACAM1, CEBPG,
CELSR3, CERS2, CFH, CFLAR, CGAS, CHD7, CHD9, CHIC1, CHMP2A, CHORDC1, CHPF2, CHPT1, CHRAC1, CHSY1, CIAO2A, CIB1, CISD2, CKAP4, CLDN3, CLEC1B, CLEC2D, CLIC1, CLIC4, CLK3, CLNS1A,
CLPB, CLPTM1, CMAS, CMC4, CMIP, CMPK1, CNOT2, CNOT4, CNPY2, CNRIP1, COA4, COCH, COMT, COPB1, COPB2, COPE, COPG1, COPS5, COPS6, COPZ1, COX5A, COX6B1, COX6C, COX7A2, COX7B,
COX7C, COXFA4L2, CPM, CPNE3, CPT2, CRAT, CREB3L2, CREB3L4, CREBRF, CRELD2, CRIP2, CRTAC1, CRTAP, CRYBG1, CSGALNACT2, CSK, CSNK1A1, CSNK1G1, CSPP1, CSRP1, CSTB, CTBS, CTNNA1, CTSF, CTSH,
CTSO, CTSS, CTTN, CUX1, CUX2, CXXC4, CYB5R1, CYB5R3, CYBA, CYBB, CYFIP1, CYLD, CYP51A1, CYREN, CYSTM1, CYTH1, CYTH2, DAD1, DAND5, DAZAP2, DBR1, DBT, DCAF12, DCAF13, DCLK2,
DDA1, DDAH2, DDB2, DDIT4, DDOST, DDRGK1, DDTL, DDX3X, DDX3Y, DDX59, DDX60L, DECR1, DEDD2, DENND11, DENND1B, DENND4A, DENND6B, DEPDC1, DEPDC5, DEPDC7, DERL3, DGAT1, DGAT2, DHCR24, DHCR7,
DHRS4, DHRS7, DHRSX, DHX40, DIS3L, DIXDC1, DKC1, DLGAP4, DMXL1, DNAJB1, DNAJB11, DNAJB4, DNAJB9, DNAJC14, DNAJC15, DNAJC3, DNAJC6, DNASE1L1, DNASE2, DNM1L, DNPEP, DNTTIP2, DOCK10, DOCK7, DOCK9,
DPEP2, DPP7, DPY19L4, DPY30, DPYD, DRAM2, DST, DTX4, DUSP12, DUSP18, DUSP22, DYNLT3, DYRK1B, E2F5, EBAG9, ECH1, EEF1A1, EEF1D, EFCAB14, EFR3A, EIF1, EIF1AY, EIF2AK2, EIF3D, EIF3E,
EIF3K, EIF3L, EIF4B, EIF4ENIF1, EIF4G2, ELAPOR1, ELFN2, ELK4, ELL2, ELOC, EMB, EMC2, EMD, EMP2, EMP3, EMSY, ENO2, ENOX2, ENPP2, ENY2, EPB41L2, EPDR1, EPN1, EPS15, ERAP1,
ERC2, ERCC5, ERGIC3, ERI3, ERP29, ERVK3-1, ESCO2, ESYT1, ETFA, ETFB, ETNK1, ETV6, EVC2, EVI2A, EVI2B, EWSR1, EXD2, EXTL3, FAABTP, FABP5, FADD, FAH, FAM111A, FAM114A1, FAM219A,
FAM219B, FAM3A, FAM3C, FAM50A, FAM50B, FAM53C, FANCI, FAR2, FARP1, FBL, FBLN1, FBXL20, FBXL5, FBXO32, FBXO43, FBXO7, FBXW11, FCGBP, FCGRT, FCHSD2, FCRL5, FCRLA, FDPS, FEM1B, FERMT3,
FGD4, FGFR1OP2, FLNA, FLNB, FLOT1, FLOT2, FLT1, FMR1, FN3KRP, FNBP1, FNIP1, FNIP2, FOXRED2, FRRS1, FRS2, FTL, FUBP1, FUCA2, FUNDC2, FURIN, FUT4, FXYD5, FYTTD1, FZD6, FZD9,
G6PC3, GADD45B, GALC, GALNT10, GALNT2, GAPT, GARRE1, GAS7, GATAD1, GBE1, GBP1, GDI1, GFI1, GFPT1, GGH, GHDC, GIMAP2, GINS4, GIPC1, GK5, GLCCI1, GLRX, GLUL, GLYAT, GLYR1,
GM2A, GMFG, GMNN, GMPPA, GNB4, GNE, GNPTAB, GOLM2, GOLPH3L, GOLT1B, GPAT2, GPAT4, GPBP1L1, GPC6, GPN3, GPR132, GPR155, GPR18, GPR183, GRAMD1A, GRAMD4, GRAP2, GRINA, GRK3, GRN,
GSPT2, GSR, GSTM1, GSTO1, GSTP1, GTF2B, GTF2E2, GUCD1, GYG1, GYPC, GYS1, H1-10, H2AC25, H3-3B, HACD3, HACD4, HAUS7, HAX1, HBEGF, HBP1, HCK, HCST, HDAC1, HDAC9, HDGFL3,
HDHD3, HDX, HECA, HEG1, HERC5, HERPUD1, HEXA, HEXB, HEXIM1, HEY2, HGSNAT, HIF1A, HINT1, HIPK2, HIPK3, HIVEP1, HLA-A, HLA-B, HLA-C, HLA-DMA, HLA-DPA1, HLA-DQA2, HLA-DQB2, HLA-DRA, HLA-DRB3,
HLA-E, HLA-F, HMBOX1, HMCES, HMGB3, HMGN1, HMGN2, HMGN4, HMGXB4, HMOX1, HMOX2, HOMER2, HOOK3, HPRT1, HPS3, HSD17B11, HSD17B12, HSF5, HSH2D, HSP90AA1, HSP90B1, HSPA13, HSPA1B, HSPA2, HSPA5,
HSPB1, HSPBP1, HTATIP2, HTATSF1, HYOU1, ICAM2, ICAM3, ICOSLG, ID3, IDH2, IDH3G, IDS, IFI30, IFI35, IFIH1, IFIT2, IFIT3, IFIT5, IFNAR1, IFNAR2, IFNGR2, IFT25, IFT27, IGF2R, IGFBP2,
IGFBP4, IGLL1, IKBKG, IKZF2, IL12RB1, IL15RA, IL16, IL27RA, IL2RG, IL3RA, ILRUN, IMMP2L, IMPA1, IMPACT, INPPL1, INSR, INTS14, INTS6L, INTS8, IQGAP1, IRAK1, IRF1, IRF2, IRF4, IRF5,
IRF7, ISG15, ISG20, ISOC2, ISY1-RAB43, ITGAM, ITGB7, ITM2B, ITM2C, JAK1, JAK3, JCHAIN, JKAMP, JOSD1, JUND, JUP, KANK2, KATNAL2, KCNJ12, KCTD17, KDELR1, KDM2A, KDM4A, KDM5D, KDM7A,
KDSR, KIAA0040, KIAA0930, KIAA1549, KICS2, KIF13B, KIF20B, KIF21A, KIF3C, KLF10, KLF11, KLF2, KLF7, KLHL2, KLHL24, KLHL36, KLHL6, KLHL8, KRABD5, KRCC1, KREMEN1, KRT10, KRT18, KRTCAP2, KXD1,
KYNU, L1CAM, LACTB2, LAGE3, LAIR1, LAMC1, LAMP2, LAMTOR1, LAMTOR4, LAPTM4A, LAPTM5, LASP1, LDAF1, LDHB, LDHD, LDLRAD4, LEF1, LEPROT, LEPROTL1, LGALS1, LGALS3BP, LGALS9, LGALSL, LGMN, LHFPL2,
LILRA4, LILRB4, LIMS1, LIN9, LITAF, LMAN1, LMAN2, LMBRD1, LMF2, LNPEP, LPXN, LRP10, LRP12, LRP8, LRRC3, LRRC8B, LRRC8C, LRRC8D, LRRCC1, LRRFIP1, LRRK2, LTA, LTA4H, LTAP1, LTB,
LTK, LTO1, LUZP1, LY9, LYN, LYPLA1, LYSMD3, M6PR, MACO1, MAD2L2, MAF1, MAFG, MAGED2, MAGOHB, MAGT1, MALT1, MAN2A1, MAN2B1, MAP1B, MAP1S, MAP3K13, MAP3K2, MAP3K3, MAPK1, MAPK13,
MARCHF6, MARCKS, MAST2, MAT2B, MBNL1, MBNL2, MBNL3, MBTPS1, MCOLN2, MCTP2, MDGA1, MDH1, MECP2, MED17, MEF2A, MEI1, MEPCE, MESD, METAP1, METTL26, MFGE8, MFNG, MFSD1, MGST1, MICALL1,
MICB, MINDY2, MIURF, MKLN1, MKNK1, MKRN1, MLEC, MLLT11, MMADHC, MMEL1, MMGT1, MNDA, MOB1B, MOCS2, MOGAT3, MORF4L1, MPST, MPZ, MRE11, MREG, MRPL15, MRPL48, MRPS34, MRPS35, MS4A1,
MSL1, MSL2, MSN, MTA1, MTDH, MTERF2, MTERF3, MTF2, MTHFD2, MTMR3, MTO1, MTPN, MTRFR, MTX3, MVP, MXD1, MXD4, MXI1, MYADM, MYEF2, MYG1, MYH9, MYL12A, MYL12B, MYL6,
MYL6B, MYLK, MYO18A, MYO1E, MYO3A, MYO9A, MZB1, N4BP2L1, NAA10, NAA60, NAAA, NADSYN1, NARS1, NAV2, NBPF3, NBPF8, NBR1, NCAPG, NCAPH2, NCK1, NCKAP1L, NCOA2, NDFIP1, NDRG1, NDST1,
NDUFA12, NDUFA13, NDUFA5, NDUFA6, NDUFAF6, NDUFB7, NDUFC2, NDUFS5, NECTIN1, NEK7, NEMP1, NENF, NEU3, NEXN, NF1, NF2, NFATC2, NFKB1, NFKB2, NFKBIA, NFKBID, NGFR, NIN, NIPA1, NIPAL3,
NIPSNAP1, NLRP7, NME2, NME4, NMI, NMT1, NOD2, NOSIP, NOTCH2, NPC2, NPEPPS, NPLOC4, NPTN, NPTX1, NQO1, NR4A1, NRAS, NRDC, NSMAF, NSUN2, NT5C3B, NTAN1, NUAK2, NUB1, NUCB1,
NUCB2, NUDCD1, NUDT14, NUDT19, NUDT7, NUFIP2, NUGGC, NUMA1, NUP107, NUP205, NUP50, NUP62, NXPH4, OAS2, OAZ1, OAZ2, OCIAD2, ODF2L, OGA, OPN3, ORAI3, ORMDL3, OSBPL9, OSGIN2, OSTC,
OXR1, P2RX5, P2RX7, P2RY10, P2RY8, P3H1, P4HB, PA2G4, PABPC1, PABPC4, PACS1, PACSIN2, PAF1, PAG1, PAIP2, PANX1, PAPLN, PAPOLA, PAQR7, PARK7, PARP10, PARP12, PARP14, PARVB, PBXIP1,
PCBD1, PCBP2, PCDHB11, PCGF5, PCK2, PCLAF, PCMTD1, PDE7A, PDIA3, PDIA6, PDXDC1, PDXP, PEA15, PECAM1, PELI1, PELO, PEX2, PFDN5, PFDN6, PGK1, PGM2L1, PGPEP1, PHACTR1, PHC2, PHF3,
PHF6, PHGDH, PHPT1, PHTF1, PIAS1, PIGX, PIK3CA, PIK3CG, PIK3IP1, PIM2, PIM3, PIP4P2, PIR, PJA2, PKHD1L1, PKM, PKN1, PKN2, PKP2, PLA2G2D, PLAAT4, PLAC8, PLCXD2, PLD3, PLD6,
PLEC, PLEK, PLEKHA2, PLEKHB1, PLEKHF2, PLEKHM3, PLEKHO1, PLEKHO2, PLIN2, PLIN4, PLOD1, PLP2, PLPP5, PLPP6, PLPPR3, PLXNA3, PLXNB2, PMAIP1, PML, PMP22, PNOC, POLD3, POLG2, POLR2K, POMGNT1,
POMP, PON2, POT1, PPARA, PPDPF, PPFIA1, PPIB, PPM1H, PPME1, PPP1R12C, PPP1R15A, PPP1R18, PPP1R26, PPP1R9B, PPP2CB, PPP6R1, PPP6R2, PPT1, PRCP, PRDM1, PRDX1, PRDX4, PRKCH, PRKCSH, PRKCZ,
PRMT1, PRMT2, PRMT2IP, PRPF38A, PRR13, PRR14L, PRR29, PRR5, PRRC1, PRRG4, PSAT1, PSEN1, PSENEN, PSMA1, PSMA3, PSMA4, PSMA6, PSMB2, PSMB3, PSMB4, PSMB8, PSMB9, PSMC4, PSMD11, PSMD3,
PSMD8, PSME1, PSME2, PTDSS1, PTEN, PTP4A2, PTPMT1, PTPN13, PTPN22, PTPN3, PTPN9, PTPRC, PTPRF, PTPRJ, PTPRU, PTRH2, PURG, PWWP2B, PYDC1, RAB11A, RAB11FIP1, RAB36, RAB5B, RAB6A, RAB8B,
RAB9A, RABGAP1L, RAC2, RAD54B, RAG2, RAMAC, RANBP2, RAP1B, RAP2A, RAP2C, RAPGEF5, RASA2, RASGRP3, RASSF2, RASSF3, RASSF8, RAVER2, RB1CC1, RBCK1, RBFOX2, RBIS, RBM47, RBMS1, RCAN3, RCN1,
RECQL, REEP3, REEP5, RENBP, REPS1, REPS2, RETREG2, RETREG3, RFX5, RGS1, RGS2, RHBDD3, RHEB, RHOB, RHOBTB3, RHOF, RHPN2, RIBC2, RIDA, RILPL2, RIMS3, RIN3, RIPK2, RMDN1, RNASEH1,
RNASEH2A, RNASET2, RNF11, RNF111, RNF121, RNF130, RNF135, RNF138, RNF169, RNF185, RNF19A, RNF38, RNF44, RNPEP, RPL12, RPL13A, RPL15, RPL17-C18orf32, RPL18, RPL18A, RPL19, RPL23, RPL23A, RPL27, RPL28,
RPL3, RPL30, RPL35A, RPL37A, RPL38, RPL39, RPL39L, RPL41, RPL5, RPL6, RPL7, RPL8, RPLP0, RPLP1, RPN1, RPN2, RPS11, RPS12, RPS16, RPS19BP1, RPS2, RPS20, RPS26, RPS27L, RPS3,
RPS4Y1, RPS5, RPS8, RPS9, RRAGC, RRAGD, RRAS, RRAS2, RRM2B, RRS1, RSF1, RTL6, RTN3, RTN4, RTP4, RUBCN, RUNX3, RUSF1, RUVBL2, S100A10, S100A11, S100A4, S100A6, S100A9, S1PR1,
SACK1G, SACK1H, SAMD9, SAMD9L, SAMM50, SARAF, SAV1, SCAF1, SCAMP2, SCARB2, SCGB1D1, SCN3A, SCO2, SDC1, SDCBP, SDF2, SDR42E1, SEC11A, SEC11C, SEC14L2, SEC14L3, SEC24D, SEC61A1, SEC62, SEC63,
SECISBP2L, SELENOF, SELENON, SELENOS, SELENOT, SEM1, SEMA4B, SERINC1, SERINC3, SERINC5, SERP1, SERPINB1, SERPINI1, SERTAD1, SFT2D2, SFTPA2, SFXN2, SGCE, SGK3, SH2D3C, SH3BP1, SH3BP4, SH3D19, SH3PXD2A, SHCBP1,
SHROOM1, SHROOM3, SIAH2, SIGLEC10, SIMC1, SIPA1L3, SKA1, SKAP1, SKIL, SLC10A3, SLC15A4, SLC16A6, SLC16A7, SLC1A4, SLC22A5, SLC25A21, SLC25A23, SLC25A24, SLC25A32, SLC25A43, SLC2A1, SLC2A4RG, SLC30A7, SLC33A1, SLC35A3,
SLC35B4, SLC35E1, SLC36A4, SLC39A6, SLC39A7, SLC39A8, SLC41A2, SLC43A3, SLC46A1, SLC4A2, SLC52A2, SLC5A5, SLC61A1, SLC66A3, SLC6A20, SLC6A8, SLC6A9, SLC7A11, SLC7A4, SLC7A7, SLC7A8, SLC8B1, SLC9A7, SLFN11, SLFN13,
SLK, SLPI, SLU7, SMAD1, SMAD3, SMAP2, SMARCA2, SMARCAL1, SMARCB1, SMARCC2, SMARCE1, SMC1B, SMIM19, SMIM30, SMUG1, SMYD2, SNAPC1, SND1, SNF8, SNRPC, SNRPD2, SNRPD3, SNRPF, SNTB2, SNX10,
SNX16, SNX18, SNX2, SNX20, SNX3, SNX9, SOAT1, SOCS1, SOD1, SORL1, SORT1, SOX4, SP100, SP140, SP140L, SPACDR, SPAG1, SPAG5, SPATA20, SPATS2L, SPCS2, SPECC1L, SPINT2, SPOPL, SPPL2A,
SPRYD3, SPSB3, SQSTM1, SRFBP1, SRGN, SRPRA, SRPRB, SSH2, SSH3, SSR1, SSR2, SSR3, SSR4, SSX2IP, ST3GAL1, STAP1, STARD10, STARD3, STARD3NL, STAT2, STAT3, STAT5A, STAT5B, STAU2, STBD1,
STEAP3, STIL, STIM2, STK17B, STK24, STK26, STK38, STMP1, STT3A, STX5, SUMO2, SUN2, SUPT6H, SURF4, SUZ12, SWAP70, SYBU, SYCP2, SYF2, SYNE3, SYNGR2, SYNJ2, SYNJ2BP, SYNM, SYNRG,
SYPL1, TACC1, TAF15, TAF6, TAF9, TAFAZZIN, TAGLN2, TALDO1, TANC2, TANK, TAOK1, TAOK3, TAPBP, TAPBPL, TASL, TBC1D1, TBC1D15, TBC1D22A, TBC1D3I, TBCA, TBCB, TBL1XR1, TCEA1, TCEA3, TCEANC2,
TCF19, TCF7L2, TCFL5, TCIRG1, TECR, TEDC1, TEP1, TERF1, TES, TESPA1, TFCP2, TFDP2, TFE3, TFEC, THAP12, THOC5, TICAM1, TIGD5, TIMP2, TLE3, TLK2, TLNRD1, TLR1, TLR6, TM9SF2,
TMBIM1, TMC8, TMCC3, TMCO1, TMED2, TMED3, TMED5, TMEM109, TMEM135, TMEM147, TMEM14B, TMEM14C, TMEM161A, TMEM185A, TMEM205, TMEM243, TMEM255A, TMEM263, TMEM50A, TMEM52, TMEM59, TMEM63A, TMEM64, TMEM67, TMEM70,
TMEM87B, TMLHE, TMOD3, TMSB10, TMSB4X, TMUB1, TMUB2, TMX1, TMX4, TNFAIP3, TNFAIP8, TNFRSF13C, TNFRSF14, TNFRSF17, TNFRSF21, TNFSF9, TNIP1, TNPO3, TNRC6B, TOB1, TOM1, TOP1MT, TOR1AIP2, TOX4, TP53,
TP53INP1, TPD52, TPGS2, TPM1, TPM4, TPRG1L, TRAF3IP2, TRAFD1, TRAK2, TRAM1, TRAM2, TRANK1, TRIB3, TRIM21, TRIM22, TRIM28, TRIM38, TRIM4, TRIM47, TRIM5, TRIM69, TRIM72, TRIM8, TRIO, TRIOBP,
TRMT112, TRPM2, TRPV2, TSC22D4, TSPO, TSPYL2, TTYH3, TUBB, TUBB2A, TUBB6, TUFT1, TUT4, TXN2, TXNIP, TXNL1, TXNRD1, U2AF2, UAP1L1, UBA52, UBA7, UBALD1, UBALD2, UBB, UBC, UBE2H,
UBE2J1, UBE2L3, UBE2L6, UBE2M, UBE2Q2, UBE2S, UBE2W, UBL4A, UBL7, UBN1, UBR5, UBXN2A, UBXN4, UBXN7, UCHL1, UCP2, UFL1, UGDH, UGP2, UHMK1, ULK1, ULK3, UNC13D, UNC45A, UQCR10,
UQCRB, UQCRFS1, UQCRH, URI1, USF2, USO1, USP1, USP33, USP9Y, UTY, VAMP7, VANGL2, VAT1, VAV3, VBP1, VCPIP1, VDAC3, VEZT, VIM, VIRMA, VMP1, VPREB3, VPS13B, VPS29, VPS37B,
VPS4B, VPS54, VRK2, VRK3, WARS1, WASL, WBP11, WBP2, WDR41, WDR47, WHRN, WIPF2, WNT16, WSB1, WWP1, XBP1, XPO1, XRN1, YBX1, YES1, YIF1B, YIPF5, YPEL1, YWHAH, YWHAZ,
ZBED1, ZBTB10, ZBTB38, ZBTB7B, ZC3H12A, ZC3HAV1, ZCCHC14, ZDBF2, ZDHHC18, ZDHHC4, ZFAND1, ZFAND6, ZFP36, ZFP36L2, ZFY, ZHX3, ZIK1, ZIM3, ZKSCAN1, ZMAT3, ZMAT5, ZNF100, ZNF132, ZNF134, ZNF146,
ZNF217, ZNF234, ZNF275, ZNF280D, ZNF304, ZNF32, ZNF416, ZNF512B, ZNF528, ZNF530, ZNF532, ZNF543, ZNF548, ZNF550, ZNF551, ZNF579, ZNF597, ZNF609, ZNF627, ZNF652, ZNF7, ZNF703, ZNF706, ZNF740, ZNF75D,
ZNF766, ZNF787, ZNF800, ZNF805, ZNF845, ZYG11B, ZZZ3

Down-regulated or lower (1263):
CTBP1, MAPRE1, WDR82, CTCF, SETD2, USPL1, HOXA9, ZNF438, CCDC88C, PLK1, POLR2E, MICU2, MIX23, COG3, DPH3, SCO1, ZNF141, CENPP, CCDC86, WDR43, RAB33B, FBXW9, ATAD3A, SENP3, DIS3,
GOSR2, TBCK, FTSJ1, COMMD3-BMI1, NXT2, NGRN, MLLT1, MEIS1, POLD2, BAZ1B, RSU1, SPDYC, SLC25A20, ARMH1, IQGAP2, KIF26B, SCD, UBP1, MAST4, HEMK1, EXD3, CD8B2, AICDA, SRSF3, CUL5,
USP28, ARHGEF1, EGF, TMEM181, ACO1, TRERF1, OGFOD1, MTHFD1, USP14, RCAN1, ARIH2, DHX35, RASSF6, ST3GAL6, JAM3, RAD18, NPW, KIAA1143, DDX43, SLC6A4, HNRNPAB, HMGA1, POM121, PHF2, EIF3B,
PCDH9, CDT1, AMOTL1, TIMCC, GPSM1, PRIM1, PUS7L, MCTP1, ZNF737, COL18A1, POU4F1, STX7, SENP1, ZFP62, TARDBP, SAFB, GCDH, MAD2L1, KIF2A, SLC25A12, PDCD6IP, ALG13, TCAF1, ZCCHC10, RABGAP1,
CCDC12, HMG20B, SLC38A1, PAPSS1, LRPPRC, GALNTL6, EIF2S3, CUL4A, POLRMT, CCT3, ARHGAP45, DGCR2, EML4, SFMBT2, RFC3, XYLT1, DMAC2, TSLIG3A, MTAP, CCAR2, EID1, NR3C1, KLF15, PEG10, C6orf89,
PMM2, TBC1D22B, ZC3H15, PRPF38B, PRKDC, PPP2R2D, SETDB2, DIRAS1, COQ9, KLHDC4, ENPP5, IDH1, RABL6, MICU3, DLAT, LAMP1, GIMAP8, UMODL1, HOXC11, PPP1R9A, POU2AF1, CFAP92, RCOR1, NTAQ1, VILL,
PNPT1, SMARCC1, INTS6, IGF2BP3, TMEM259, SARS2, ESR2, PDLIM1, RPTOR, CCN2, RGS6, SIK2, TRPC6, SLC2A5, CWF19L2, SMPD3, PNMA8A, ANKLE1, HSPD1, TBCC, ZNF804A, ZNF433, BRD3, EIF1AX, HSPA9,
ARPP21, PRICKLE1, RPGRIP1L, AKIRIN1, DDX10, TSTD2, RDX, RASGRP2, OGDH, RBM15B, TAF2, GRID1, POLE3, CPSF2, HOXA13, KANK1, KIF15, YWHAE, TKT, PNN, RIMOC1, KCTD12, GPX4, XAB2, GTF3A,
DUSP7, HNRNPDL, PHYH, CDCA5, KBTBD11, DOCK1, TIAL1, MUSK, TUFM, DMXL2, PPIG, FDXACB1, THYN1, DHX34, E2F4, CDADC1, IGF1R, EXOSC9, RACGAP1, PTPN1, TRAF3IP3, AHRR, DNAAF3, ZNF681, PLEKHG1,
MCM3, EMC8, LAP3, SETD5, MTCH1, MCM10, RBL1, SMG7, COQ7, CCNA2, SCARA5, DEPP1, MIB1, XPO5, ZW10, PNMA2, DHODH, BEX3, RBM15, H2BC12, TBKBP1, ARPC4-TTLL3, IFT172, PRPF19, METTL1,
SSX5, PROX1, OBI1, JADE3, PCDHA4, DYNC1I2, CIBAR2, PELI2, DMD, RPUSD2, CAMK1D, UBE3C, PRTG, PHC1, NCOR2, RPP25, MARS1, KMT2D, OSBPL8, AURKA, NUCKS1, TASOR2, SNAPC4, PSTK, XPO4,
PPP2R1B, CDC123, OSR2, MMP15, MYO1D, WDR76, SMC6, NIPSNAP3B, MYRF, USP39, DCAF1, PDPN, GATB, SIGLEC9, ESD, OTUD4, TTC21A, SAE1, MSI2, NDRG3, ATP11A, PDPK1, XPO7, RESF1, TSR2,
FMNL2, ZNF521, FAM76B, KIAA0408, FDFT1, TMEM100, CDHR3, NKAPD1, PRL, RNF126, DCUN1D5, CEP192, TIA1, CDK8, C9orf72, SNX12, LSP1, NPIPB15, MEN1, KLF16, PROSER2, WDR36, IGLL5, NUP35, CXXC1,
EXOSC10, EIF4A1, IARS1, RPL32, FSD1, ARL8B, DIABLO, GLT8D1, RBM26, SH3GL1, HOOK2, HMGCR, ZNF839, KIFAP3, BIVM, VSNL1, DNAAF5, FAM222A, MKRN3, MTSS2, CYCS, BZW2, PANK1, GTF2F1, CLUH,
SIPA1, GINS2, HNRNPA3, HSPA14, PCM1, LONP2, DNAJC10, VPS51, ZNG1A, MFHAS1, GRIN2B, SBNO2, YTHDF1, PRAG1, ATP6V1E1, SLC25A11, MAT2A, HADH, ACBD7, NOM1, NMT2, DCTN4, RAB39A, UBE2V2, UQCRC1,
RMI2, VAV2, MCCC1, TXLNG, PRSS21, USB1, OR6C75, WEE1, TP63, NXN, UTP4, TMEM154, TMEM123, GAS1, ZNF700, SEPTIN11, UTP23, OARD1, LRWD1, EPS15L1, GINS1, NTF3, PTCD3, GCNT1, IDI1,
TSC22D1, TP53RK, CINP, DCBLD2, NOMO3, NUDT5, SUCLA2, BLK, CPNE5, CKS2, CARD11, SF3B2, MMP12, LPCAT1, MRPS16, RASL11B, KPNA2, BBOX1, CAMTA2, AKIRIN2, SIGLEC7, POLR1D, OXA1L, DNMT1, SURF6,
VDR, TRPS1, RCSD1, RBM18, IGF2BP1, SURF2, MAGED4, PDHA1, IFI16, RBBP5, PLRG1, FPGS, DDX20, SASH3, PUM2, PNO1, TSPAN6, TEX10, PIGT, NUDC, KBTBD6, TMEM65, MVB12B, RGS16, RNASEH1,
GTPBP4, LZTS1, ARPC5L, UTP20, TXNDC16, ADSL, SCAF11, ADPRHL1, DIP2B, TOMM6, TNXB, TRA2B, ELOVL6, GOT2, SUGT1, BICDL1, TLCD2, TENM4, ZRANB3, S100A13, CEP57, TMOD2, NELFCD, MPDU1, NAT10,
ZNF704, PPM1E, RAD21, SCD5, HLA-DRB4, SAFB2, EHD1, IFITM2, MZT1, TNFRSF1A, RHOQ, CMTR1, UBL3, MRPL12, MRPL13, PELP1, IDH3B, SEC23A, MYO1E, PRKAR1B, TSFM, NSMF, GPD1L, UBQLN4, TMEM121B,
SUV39H2, MRPS27, CPVL, TRAK1, CDC42BPB, SAMD12, STK32C, MRPS10, STIMATE, WASHC5, WDHD1, SGTA, C4orf46, NPIPA3, ZNF844, PDP2, SLC27A4, PCCB, GSPT1, NUP98, CECR2, SOCS4, XXYLT1, NFATC1, CYS1,
AFAP1, ADGRD1, ZNF443, SCML2, AASDHPPT, RTN4IP1, POLR1A, ITGA6, RIPOR2, VPS36, CYTIP, HSBP1, MKRN2, GSK3B, YLPM1, KLF12, TOMM34, POU3F3, RIMBP2, PIGU, WDR18, BZW1, CHFR, PHF8, PWWP3A,
AASS, PMPCB, GDNF, AGPS, EIF4G3, RHOXF2B, OSBPL10, OXGR1, ATP1A3, TIAM1, INSYN2A, TSKS, GET4, SPOCK2, ACTR1A, APMAP, PPP6R3, NFYA, SUPT20H, PTPN7, NKTR, MARCKSL1, MAP3K9, FAM81A, CHKA,
SEPTIN6, CPSF7, EBF3, ZMIZ1, ENPP4, METTL16, ETF1, PCYT1B, ZDHHC3, EEFSEC, SDHD, PPAN-P2RY11, SCN4A, CSE1L, LRIF1, PRPF6, GTF3C2, NUP58, PDHB, NBPF1, CLMB, C1orf115, ZHX1, RB1, LPL,
VPS37C, SMU1, PPIF, SLC25A37, CCT6A, CNN2, ARL3, SDR39U1, CSNK1G2, PHGDH, PLCB2, DENND1A, RUBCNL, ALDH18A1, AFG3L2, BUB1B, CFDP1, MCRIP1, LMNB2, SHROOM2, PKNOX1, WDR77, PCIF1, ZAP70, CD24,
CT55, NUP188, EHD3, RFC2, SEH1L, CRIM1, ATP6V0A2, MBOAT2, H2AC6, POLR3D, BORA, BCL11A, GTSF1, NUDT21, MTARC2, COX15, CDCA7, TMPRSS15, ZNF22, CPSF4, RCBTB1, DDX1, MARCHF1, SH3BP5, PI4KA,
CSTF2T, NPAT, IRF8, HMGCS1, CLASP2, MRPL37, LRRC47, RTRAF, CAAP1, BRMS1L, MRPS18A, TOMM40, PNPLA8, FARSA, NCBP1, SATB1, MED27, SELENOI, SEPTIN8, CCT7, INCENP, MRFAP1, MED6, ATP6V1G1, FBXW8,
RCAN2, MED4, LAMA2, UHRF1, RNGTT, GORASP2, DIDO1, IMPDH2, TGFBR1, THUMPD1, VASH1, EIF3G, PEX26, SGPP1, SUGCT, PNPO, FJX1, PUS7, IPO9, NDUFS1, SOAT1, IPO11, NAA15, BCAR1, FBH1,
MTMR2, SH2B2, ERBB4, ZDHHC8, GRPEL1, ARRB2, FSTL5, SLC30A4, VPS33A, DLX2, PREX1, GEMIN5, CIRBP, TRIP13, SGF29, BCKDHB, HADHA, YBX3, CSTF1, TLX2, EVL, SEL1L3, RBM4, ZNF823, WDR3,
DGCR8, BEND4, SLMAP, RCOR2, TUBB3, POLK, TCF7L1, TAF7, BFAR, ZFAND3, MRM1, MTHFD1L, PRCC, PTPRQ, NCAPG2, GALNT15, ANKRD13B, TMEM131L, ABCA3, PTGES2, TRAIP, RUMY4, HECTD1, IRAK3, GTF2E1,
INPP5J, ATP6V0D1, APCDD1, ZNF486, SND1, TRAPPC2L, H2BC21, RAD23B, IMP4, PDIA5, ABR, ELAVL1, PYGM, PALD1, CCT5, RRP36, CPTP, SERTAD4, AKAP11, BIRC2, ARL5B, HUNK, XRCC3, SYK, TROAP,
WDR17, ZNF232, B4GALNT4, RANBP1, GLI1, OSBPL3, COPG2, LONP1, SQLE, BICD2, ARHGAP35, VAPB, NUDT6, CHD1L, MRTO4, SLC25A4, PTS, SRSF10, CDH22, CDK5RAP1, PHKB, PBX3, SPIN4, BMP7, ATP5F1C,
DDX5, APOB, TTC12, WSCD1, ZNF107, QARS1, FUT8, XRCC1, ZNF260, H2BC5, MCRS1, SQOR, NAA50, RPUSD4, RBM20, ZNF682, IWS1, HDLBP, DDX18, SLF2, STAC3, DDX46, CKAP2, TASOR, CTCFL,
XRN2, MRPL49, PLEKHA1, DNAJC11, SCFD2, TIMM8B, PFKP, FBXO41, FANCE, HDAC7, UPF2, PIK3C2B, GNL3, MED28, TP53I3, TTL, HIGD2A, RBM6, WDR73, ZBTB37, ATM, AMN, CD27, PCGF2, H4C15,
TDP1, ERAP2, NIFK, CYTH3, UBE2C, LNX2, C12orf42, RRP1B, CCDC152, MTX2, SRSF7, CBFA2T3, EIF3H, ACSF3, ZBTB32, NUDT11, RAP1GDS1, ECSIT, GAS6, SCLY, PTPRB, RIMKLB, MRPL36, KDELR2, FDX1,
TRDMT1, TRAF3, NOC2L, SCN2A, SLC30A1, MYH10, GALNT12, CNOT7, GTF2H1, SLC39A10, DOLK, PBRM1, PIMREG, SEPTIN9, DESI2, RHOBTB2, PTPN18, MAPK10, USP4, DDX56, SEPHS1, FOXA3, MYC, USP38, TUBGCP2,
MAD1L1, ACY3, TNRC6A, BMP3, CLCN4, AREL1, RADX, APTX, COBLL1, SLC68A1, SMG1, PODXL2, HIP1, TUBA4A, CDC16, PITPNC1, SOCS2, MTMR6, CLEC16A, TRAP1, PHLPP1, AIMP2, PTER, ZNF195, PRAME,
DDX19A, IFRD2, TMCC2, PKP4, MCM4, ERCC4, GDA, PITPNM1, TRIB2, BTBD3, TRIM44, TOMM70, GATM, ZXDC, DNAJA1, SERPINF1, MPZ, HSPA4, PPFIBP2, CD247, ROBO2, REC8, UTS2R, QRSL1, CDC34,
LAMC3, PPIL1, CRBN, SF3B3, NRARP, RAD51AP1, SRSF2, TCL1A, RGS19, NR6A1, VPS37A, MRPL4, RSBN1L, FYB1, RUNX1T1, RPS3A, KHSRP, GLB1L2, F8A3, SNRPA, SCAND3, YBX2, NKX2-5, LDB3, ZDHHC20,
DHTKD1, OLA1, WDFY2, PTK7, FASTKD1, MRM3, BUD31, SATB2, FBXL18, SETDB1, FBXW7, MCM8, ALG9, IQCB1, FERRY3, CIBAR1, RPL14, HLF, ZNF439, CTAG2, PTCH1, DTX1, RNF8, PKIG, SEC23IP,
THEM4, RNF123, TIMM23, COASY, MAPKAPK3, CTXN1, IL32, ELOVL2, PUDP, MRPL50, MAGEB2, COG5, SLC25A38, CCDC171, CDKN2A, LARP4B, DHX33, C10orf71, ZNF878, WDR4, SET, ITGA4, SMG6, SELENOP, KAT5,
ZNF512, FOXD1, KPNA3, SMYD5, C12orf43, GFM1, TMPRSS2, CRABP1, PCDHGC3, PCNA, PITRM1, EXOSC7, NUFIP1, SMYD3, ABCE1, SMARCD1, CSNK2A2, AFF3, ATXN1, THOP1, ATAD2, TCEAL4, PLCXD1, PAWR, RANBP3,
LIG4, ILF2, IFT52, NT5C2, ZDHHC2, NAE1, RRP12, KNL1, MIPEP, GDI2, CHTF18, VAC14, KCNC2, HDAC2, SF3A3, ANKRD16, EML1, H1-2, NPR2, TAF8, TDRD3, ZBTB26, USP42, TNFRSF4, SOX12,
TSHR, TSPAN33, PAFAH2, SLC27A2, GLRA3, DTL, ZNF730, DIP2C, RBBP7, EMG1, STAM, TPX2, POU2F2, MYBBP1A, RAG1, PDCD2, HSPG2, ARPC1A, ALKBH8, AK8, TLK1, PRKD2, HRK, RPIA, SP3,
MSANTD4, IKZF1, FASTKD2, CDC25A, MCM6, POLR1B, PPP1R12B, GPM6A, UBAP2L, STARD9, CACTIN, EYA4, RRP9, TRIB1, PPM1G, EIF2B2, RBM17, NXPE3, PUM3, SLC7A3, DQX1, GMFB, PHB2, BHLHE41, GAR1,
KIAA1217, RNASEH2B, BRD9, BRD1, CSTPP1, UCHL3, GJD3, NRP2, DNASE1, MDN1, TUB, TTF2, SAP18, GORASP1, MACC1, ANKS6, LRP3, DDX23, GOLM1, RFWD3, ABAT, TFG, DCAF17, NOP14, NAB2,
TPM2, ALDH2, DYNC2I1, DGKH, SLC35F2, NUDT15, F8A2, KIF5B, FES, INSM1, SPG11, BRK1, APEH, FAM177B, DPEP3, SIX1, COMMD9, FOXRED1, CHST15, MSX1, WNT5A, TNFSF8, SIGMAR1, ERI2, PDE9A,
KNSTRN, RBM39, TP53BP1, NOLC1, NCKAP5L, NAF1, EEF1A2, XPOT, TEAD2, PRPF8, SNX4, MNX1, SLC6A17, GRK5, LARS2, TRAPPC6B, SLC48A1, FRMPD3, DBN1, KCTD15, TFEB, CD207, BACH2, NOL10, MYCBP2,
FKTN, FANCD2, KNOP1, HOXA10, POGLUT1, CLCN6, RMP64, FBLN2, ATXN7L3B, NDUFC1, TERF2, ZFC3H1, INPP5D, MAN1A1, SECISBP2, DTD1, ABCA2, RNASE7, DDI2, MRPL35, SMARCA5, NOL4, TLR7, SLC71A2, NAV1,
RALGAPA2, NUP93, STRBP, CCNB1, PRPF4, RIOX2, NCAPH, NUP88, DUSP28, ARID2, PSPC1, DEF8, POP7, DNTTIP1, MPV17L2, CDKN2AIP, BAG1, OSBPL11, PSMG3, CAB39L, TRRAP, CHST2, SYT17, TLE4, PFKM,
YWHAB, MRPL57, STMN3, CIAO1, OR2B6, JMY, JADE1, PRKCB, LARP4, CGGBP1, EXOSC6, PPP5C, PIP5K1C

Study: GSE116810
